Organism: Mus musculus
Source: Enrichr library HDSigDB Mouse 2021
Set type: gene signatures collected for Huntington's disease research
Resource: https://www.hdinhd.org/

Genes (11):
Arl16 Ddit4l Gpx6 Il17rc Krt25 Krt9 Nts Pipox Plk5 Sec14l3 Tmprss6

Set: Differentially Expressed Genes In HdhQ111 CD1 Mice (Middle Age Window) GSE88920
Study: GSE88920
